Cell-essential genes in HAP-1
Homo sapiens, BioGRID ORCS

The authors performed their screen using clones of a single HAP1  cell (SCC12) with high Cas9 editing activity for increased sensitivity.

Cells: HAP-1 (Chronic Myelogenous Leukemia Cell Line)
Setup: Timecourse, 14 Days
Phenotype: cell proliferation
Library: Heidelberg (HD) CRISPR library (CRISPRn, knockout, Cas9)
Format: Pool, negative selection
Genes scored: 18343
Analysis: BAGEL
Hit criterion: Score.1 (Bayes Factor) > 6.0
Study: Henkel L (2020), PMID 33228647

Hits (1925):
AIRIM, EIF4E, DBR1, TSLIG1, EIF6, SARS1, LAS1L, LSM4, EEF2, U2AF1, NR2C2AP, TRIAP1, NUF2, PNKP, EPRS1, MFAP1, RPL9, CDK9, SNRPD1, PCNA, RPS9, SNRPF, RPL34, RPIA, ABCE1,
DDX20, RPA1, WDR70, RPS18, PRIM2, EIF4A3, PHB1, AHCY, PMVK, MRPL57, RPL18A, HINFP, PRPF38B, CIAO3, EFTUD2, GPI, FTSJ3, PCID2, RPS20, SNRNP35, PRIM1, UBE2I, RAN, CPSF2, RPS4X,
SOX2, RPS26, TKT, TYMS, TRMT112, RFC3, DUT, RFC5, DYNLRB1, HSPD1, FBL, RAD9A, CSTF1, PWP2, RPS28, GGPS1, RPE, PHB2, RPL12, GUK1, HSCB, RPS3A, ANAPC11, TXNL4A, TIMM13,
SF3B4, GPN3, TUBG1, NRF1, SRSF2, DOHH, RPL8, SNRPA1, PPP4C, GTF2B, NDOR1, RPS23, PRELID1, PSMA5, RPL18, NIP7, NOP56, CDC27, EIF3I, BCS1L, DARS1, NAA20, RPS6, WDR1, WDR12,
MAD2L2, RPS14, RPL23A, ALG1, CHAF1B, WDR18, RPL24, KDM8, SNU13, DHDDS, SDHB, USP5, RPL6, ZBTB35, BANF1, RPL31, EIF3F, MTREX, HSD17B10, ATP2A2, TIMM23, SEC22B, EIF1AX, SEPHS2, IARS2,
MRPL20, POLR2G, RPL3, URM1, GAPDH, RPSA, WDR3, RPLP2, FCF1, RPL10A, TSR2, CCT4, NUDT21, PSMA7, RPL27A, EIF1, RPTOR, DNAJA3, PSMB3, PHF5A, SOD2, TIMM44, GART, SPOUT1, ATR,
RPP30, BUD31, PABPC1, POLR1A, GMPPB, UBL5, NFS1, HARS2, NARS1, EIF5A, FDPS, SNUPN, TFRC, RPL4, DPH3, RPL14, EIF1AD, EARS2, WDR82, RPL19, PMPCA, NOB1, EIF4A1, NAA50, PSMB2,
PTPA, BIRC5, UBA52, POP5, POLR3A, COX15, RACK1, DDX46, HSPA5, GOLGA6L4, VARS2, THG1L, NOL6, CDC23, ZPR1, SEC13, MYC, DDX49, SSU72, TXNL4B, DHX33, RPS15, RPS8, ADSL, CDC123,
POLR1C, DDX23, PSMB1, MRPS25, RNMT, LSM2, RPL32, CLP1, GPN1, CTU1, PSMB7, COPB2, LARS1, UTP6, MED8, FPGS, MRPS14, MRPS27, RPL23, CLTC, PSMC1, POLD2, DDX56, DPAGT1, PRPF19,
NSA2, ISG20L2, RPS29, MASTL, PSMB5, PPAT, RPA3, NARS2, HARS1, RBX1, RPF2, CDC5L, RFC2, GTF2H4, COQ4, PFDN2, AP2M1, SS18L2, ZMAT2, GRPEL1, EIF2S2, RPS13, RPS11, SF3B3, CDIPT,
CIAO2B, POLR2L, GET1, DHX15, GINS2, POLR1B, ELP4, SMC1A, TARS1, SYMPK, TOP2A, CKAP5, HCFC1, NPM1, CPSF1, GNL2, POLR2B, GOLGA6L1, PFAS, ERCC3, AK6, DNM1L, CCT3, RPL21, MVD,
TIMM10, PAFAH1B1, DKC1, EEFSEC, RPL13A, MCM7, RPL11, SNF8, CDC20, WDR5, BRF1, POLRMT, DDX10, RPL5, POLR3H, RPLP1, SUPV3L1, RPS19, SNRNP200, TBCD, ROMO1, SCAP, YARS2, CCNF, RPL27,
FAU, NLE1, MARS1, CCT2, DHODH, NCBP2, SF1, XRN2, RUVBL2, CINP, RPS3, GET3, DAD1, RPL15, TIMELESS, WDR75, TIMCC, DNAJC11, EXOSC7, SUPT6H, EIF2B3, UROD, QARS1, RPL37, NOP58,
HEMK2, DNM2, SDHA, WDHD1, POLR2A, MTHFD1, PRELID3B, RTF2, DNLZ, TOMM22, UTP15, DDX55, NBPF15, ENO1, SNRPD3, KPNB1, TXNRD1, SKIC8, MAT2A, YARS1, PPP1CB, ATP6V1A, KIF11, TELO2, PAK1IP1,
TAF1C, UBA1, POLE, DDX54, HMGCS1, RRP1, MTG2, RPL7A, RTCB, SNRPG, COPE, CAPZB, MCM6, UXT, EEF1A1, ANAPC1, POLA2, SRP54, ANAPC2, CENPA, TFB1M, DAP3, CPSF3, UHRF1, RPS5,
EIF2B4, WDR33, HSPA9, DHFR, TXN, PRPF6, GET4, RBM22, NMT1, GTF2A2, MRPL53, PTPMT1, DCTN5, GTPBP4, METAP1, SCO2, PGK1, NUBP2, POLR3B, KDSR, TRAIP, RPS21, TRMT61A, ELP6, ALDOA,
PAPOLG, DSCC1, PSMB4, PSMC4, PPP6C, TRMT5, PPWD1, THOC7, PES1, DHPS, ECD, PSMA3, NBPF10, SF3B5, LETM1, HEATR1, EXOSC4, NUDC, RBM8A, CIAPIN1, RACGAP1, CAD, LRR1, MAK16, NELFB,
MCM5, TBL3, MBTPS1, EIF2B5, RPL28, TUBGCP4, CHEK1, DMAP1, RPS27, PARS2, BUB3, RCC1L, NUP85, MED20, NPIPB6, HSPA8, KTI12, RBM39, MMS19, RSL24D1, RNASEH2B, HNRNPL, GFM1, UTP23, NOP10,
MFN2, LUC7L3, RHEB, WDR43, ESPL1, MNAT1, SF3A3, POLR2K, PSMD7, TPI1, SART3, EIF2S1, TUBD1, NOP16, OSGEP, IMP4, TARS2, DTYMK, PUF60, LRPPRC, VPS28, GTF3C5, LSM8, RARS1, RPL7,
ELP1, EIF3D, MRPS16, SNRPB, KAT8, GSPT1, UBE2L3, RPS2, DDB1, ORC3, FARSA, RPL35A, CDAN1, MVK, PPIL2, AARS1, RPL10, EIF2B1, MCM3, MPHOSPH10, SRSF3, MIS12, PDCD2, RPL36, SNRNP25,
TBCA, ACLY, ATP5F1B, RABGGTA, PARG, POLR1E, XRCC6, MRPL21, SRBD1, TUFM, CTNNBL1, NHP2, HSD17B12, SOD1, CFL1, FANCE, TOE1, RNPS1, CSE1L, NOC4L, SRSF7, PSTK, ACTR2, PKM, TRMT6,
DARS2, WARS2, ANAPC4, HYOU1, RRM2, CCT7, RPS16, RRM1, MTCH2, NAE1, EIF2B2, USO1, CPSF4, MCM2, WRAP53, SUPT5H, KATNB1, VHL, INTS3, SMC5, SNAPC2, RPP40, SAE1, DNAJC9, LSM7,
ISCA1, OIP5, RPAP1, MMS22L, PSMB6, RPP14, MRPL39, AP2S1, SART1, ORC6, FH, TAF6, TONSL, POLR2I, RPUSD4, ELP3, FEN1, ATP5F1A, SKP1, PSMC3, RPL30, FARSB, NELFA, CHORDC1, XAB2,
GARS1, RPS27A, RANGAP1, GPN2, PRPF31, HNRNPU, ARIH1, ADSS2, FARS2, LONP1, ZNF335, SLC35B1, PSMC5, NAA10, GMPS, EMC3, HDAC3, PLK1, EIF3A, HNRNPC, TINF2, PSMG4, DYNC1I2, POLD1, MECR,
THOC5, NPIPB5, CCT8, HTRA2, WDR83, ARMC7, MRPL23, DIMT1, PGGT1B, TMA16, RCL1, RSL1D1, WDR55, LTO1, UBE2N, MRPL43, URB2, MRPL11, SNRPE, CCT5, SMG1, POP7, USP39, MARS2, MRTO4,
BRIX1, TOMM20, RAD51D, COPS5, PSMD14, EEF1G, RFT1, SETD1A, RPL7L1, VMA12, VPS25, CIAO1, SPDL1, CRNKL1, METTL1, WDR46, CDC45, POLR3K, SF3A1, SDAD1, DNAJC17, XRCC3, ATP6V0D1, HMGCR, NAPG,
SRP14, BCCIP, NSF, TUBGCP2, INTS8, VCP, RARS2, URB1, IPO7, PRPF8, SMC2, PSMD4, COX6B1, CMTR1, MED9, MRPS35, ETF1, SMC6, RNGTT, SAP18, DHX9, PGS1, VARS1, PRPF38A, TEFM,
DDX59, CFAP20, NDC80, ERH, TRAPPC3, ELP5, PSMA6, RAD51, MRPL37, ADAT2, FDXR, RRN3, HNRNPK, THAP1, UTP20, INTS4, PDCD11, GNL3, PET117, GTF2H3, SEPSECS, DNAJC8, PNPT1, EIF3B, MCM4,
CCT6A, PKMYT1, EXO1, TSLIG3B, TUBB, CLNS1A, ISCU, NBAS, GFER, AURKB, TOMM40, AIFM1, XRCC5, LIG3, NOL10, MRPL34, HUS1, COPS4, PCBP1, TEDC1, LSM11, NSUN4, BRCA1, MDN1, SSRP1,
NUDCD3, IARS1, INTS15, UBE2M, DTL, TTC27, CHCHD4, UTP25, ATP6AP2, SRRT, THOC3, KIN, NMNAT1, EEF1B2, PPIH, GFM2, ALG11, ATP6V1E1, NOL8, MCTS1, UBA2, YRDC, RAD21, NCBP1, DIS3,
POLE2, CYB5B, RABGGTB, KANSL3, APEX2, COASY, ATP6V1B2, GRWD1, BRF2, SUPT16H, WDR77, C1QBP, SAMM50, RPL38, BCAS2, MRPL15, GTF3C1, ZNHIT2, ORC4, QRSL1, POLR2E, RFC4, CDIN1, ATP6V0B, MRPL47,
MED6, TAF2, RMP64, IBA57, RIOK2, NELFCD, CDC7, POLR3E, NUP160, DDX41, EXOSC2, SNAPC1, VPS45, TAMM41, ERCC2, TAFAZZIN, PSMC6, WDR74, HSPA14, MRPL3, ZNHIT3, BRAT1, DDOST, UPF1, MRPS10,
GNB1L, CARS2, FANCC, CWC15, RNASEH2A, LARS2, ACTR1A, GINS1, GTF2E1, SNAPC5, CWC22, RPL37A, DDX18, POLR2C, DCPS, ACTL6A, ALG2, NOP2, RPP38, POP1, RPRD1B, SMG6, TRAPPC1, OSBP, ALG14,
POLG, YJU2, ANAPC5, CDK1, VPS29, SPC24, CTDP1, KRI1, INTS5, DDX27, NUS1, RPLP0, ATIC, GTPBP8, SMU1, NMD3, FXN, MRPL44, METAP2, GPS1, NEDD1, H3C13, POLR2D, CENATAC, ATP5F1D,
INTS9, RRS1, TFAM, IPO13, METTL14, TPT1, PTDSS1, PSMD3, DNAJC2, IK, MRPS5, IMP3, SHMT2, SF3A2, ADAT3, FANCG, RPS25, CDT1, DHX37, PELO, RPS12, NSMCE2, EXOSC5, EXOSC6, TWNK,
TCP1, RPAP2, UPF2, DDX47, AK2, SF3B6, SBDS, UTP4, CTR9, CDC37, PSMG3, ISCA2, YAE1, ASH2L, U2AF2, NVL, AMD1, PPP1R12A, MRPL28, HSF1, MRPS2, RPN1, PMPCB, VPS35, RBMX,
VMP1, IMPDH2, TOP3A, RINT1, DDX11, MRE11, SNAPC3, MCMBP, GBF1, DYNC1H1, PRMT1, TERF2, COPA, RAD51C, WDR25, CLASRP, SNRNP40, RRP12, FTH1, SIN3A, CHMP6, AGAP6, WARS1, METTL16, GTF3A,
MRPS23, UBE2T, CTPS1, RPS15A, TPR, PTCD3, POT1, KIF18A, PPA2, MRPL13, MRPS21, LSM10, AFG2A, NAA25, CYCS, ILF2, COG4, UMPS, CTU2, EIF5, ARFRP1, SF3B2, TSR1, NAT10, RNASEH2C,
MOCS3, PRPF4, TTC1, FANCM, MCM3AP, AAMP, NUTF2, COPG1, PFDN6, POLR1F, NXF1, EIF3CL, TMED10, H2AX, MRM3, AURKA, MRPS11, DOLK, RNF20, TUBE1, TRUB2, NUP93, POLR3C, SMC4, PGM3,
METTL17, TRAPPC8, DDX52, TUBGCP5, EIF3E, PPIL4, STARD7, DAXX, SPC25, ATL2, ECT2, ELP2, MRPL41, RPA2, MRPL14, WDR73, GABPA, HAUS5, YEATS4, AASDHPPT, TANGO6, RAD17, PGD, ACTR10, RBBP6,
DDX21, MTOR, PPP2CA, PLRG1, MYBBP1A, SLU7, COPS6, RPL13, FANCD2, ATP6V1D, CDK7, LSM3, EIF2S3, ZBTB17, PSMD2, ZNF207, COPB1, POLA1, TPRKB, TTI1, MSTO1, SUMO2, MRGBP, ANAPC10, SEC61A1,
RRP9, RPS7, RPF1, SRSF6, CDC16, DR1, MRPS18A, PIK3R4, POLD3, GTF3C4, NOP9, CENPN, MRPS6, NPLOC4, DCAF1, AFG2B, SRSF1, TOP1, MRPL46, COPS2, PDRG1, MRPS12, FANCI, ATXN7L3, GINS4,
SPRTN, SMC3, MED4, SNRNP27, RUVBL1, SSB, HMGB1, RBM28, MIPEP, TRAPPC4, SRSF11, PTPN23, CENPL, ABCF1, VMA22, UBE3D, USP37, PYROXD1, LAGE3, NIFK, UQCC1, MRPL51, OPA1, SRP72, MRPL22,
MED18, YKT6, ATP6V1C1, SNAP23, MRPS18C, CCNK, EIF3H, TBCC, MRPS30, EIF3G, PLK4, DHX38, PPP1R7, NOL11, OGDH, EMC7, UBTF, AQR, SMG5, KIF23, LSM6, CENPM, EFL1, SBNO1, GEMIN6,
ACTR3, PSMD11, CMPK1, PNO1, MRPL52, PSMG2, DLST, SAP30BP, AARS2, PI4KA, MTIF2, GTPBP6, TRNT1, EXOSC8, BRCA2, TICRR, COX4I1, ORC5, MRPS34, PDS5A, RPL35, NDUFAB1, MRPL4, CCAR1, NAPA,
GABPB1, KRR1, YJU2B, PSMD12, STRIP1, FAF2, HIRA, NSMCE3, CHTF8, KARS1, WDR4, MRPL10, INO80, CUL2, STX18, CIT, POU5F1, NOC2L, PDAP1, DHX36, NUP214, USE1, MRPL2, MRPL35, MRPL55,
COQ5, TXNDC17, INTS2, NOL7, GEMIN4, ANKLE2, SNRPD2, THAP12, CDC26, HAUS2, SUDS3, COX7B, RNF4, YEATS2, CACTIN, SLC30A9, STRAP, DCTN2, ALYREF, MIS18BP1, ACTR8, TRAPPC11, POP4, SSBP1, TAF8,
COQ2, TRMT10C, MRPL48, POLG2, PSMD13, FANCL, HAUS8, ERAL1, SLC7A6OS, TUBA1B, REXO2, H2BC4, RBBP5, CARS1, SENP6, MCL1, PPP1R8, H2AZ1, BRD4, RCC1, MBTPS2, SLC25A26, TRAPPC5, POLE3, MRPL50,
FANCA, RBBP4, DRAP1, BRIP1, TRA2B, TOPBP1, UBE2S, GTF3C3, KAT5, GOLGA6D, LSM5, DNAAF10, HNRNPM, SACM1L, SNAPC4, SRFBP1, SLC2A1, SON, PCBP2, PSMD6, E4F1, MRPS9, ARPC3, MRPL18, SCD,
SNRNP70, PREB, GINS3, FOXD4L5, AATF, BYSL, OXSM, POLR3D, ELAC2, TTC4, UTP18, METTL3, FAM50A, FASTKD5, MCAT, AGAP4, MRPS15, HAUS6, PDPK1, COPS3, TTI2, TAF1A, WBP11, MCRS1, DCTN1,
HNRNPH1, DPH5, COX19, TUBGCP6, SDHD, SCAF4, GEMIN8, VPS72, ELL, COX5B, ERCC1, CRKL, MEPCE, CHAF1A, LSG1, NUBP1, UBE2D3, MTPAP, NOP14, CHMP2A, DDX24, RBM17, C9orf78, UQCRC1, CSNK1A1,
UTP3, PPP2R1A, NUP133, NSMCE4A, XPOT, EMC1, THAP11, WDR7, XRCC1, RFK, HAUS3, PSMA4, MRPL49, EXOC3, HYPK, PGLS, RBM19, CDC73, MRM2, CHMP4B, DNMT1, INTS1, MRPL32, U2SURP, EBNA1BP2,
COG3, PDCD7, TXN2, CCDC174, EXOSC3, EIF3J, HAX1, CHERP, NRBP1, DCTN3, SLC25A51, AHCTF1, CENPE, ABCB7, THOC2, MRPS18B, PRMT5, XRCC2, VIRMA, SNW1, ZNG1B, MRPL45, RAD1, MED22, ATP5PD,
CKS1B, DGCR8, TUBGCP3, NGDN, TEX10, PAF1, CHD4, CPSF6, SURF6, RPS17, DNA2, KANSL1, CENPI, ANAPC15, SHQ1, SPCS2, ILF3, PPIL1, MED7, RBM25, CDCA8, PCF11, POLR2H, TBCB, TMEM167A,
LTV1, MED21, SRCAP, EIF5B, ATP5PB, ATP6V1G1, CCDC59, HMGB3, CCNA2, RPL29, PSMC2, WBP4, SRD5A3, RPAIN, CCNQ, CWC25, FNTA, EIF3M, ZBTB11, NAA15, GOLGA6L9, ATP6V0C, NPIPB9, MAGOH, PAICS,
RPL39, POLR2J, EMG1, SRP19, HELQ, BMS1, ATP5F1E, MRPS22, FAM25A, EMC6, GOLGA6L6, RPP21, SRP9, PRC1, POLR1H, GOLGA6L10, ATXN10, GATB, RAD51B, SUPT4H1, GPHRB, MRPL16, ELOF1, EIF4G2, SPCS3,
ATM, CLPB, H3-3A, DCTN6, RTTN, UBA3, TAF3, NUP205, UQCRC2, CTAGE8, COPZ1, NOL9, NCAPG, FOXD4L3, NUP58, AGAP5, LYRM4, PITRM1, MTX2, NCAPD2, CUL1, GTF2A1, BAP1, NUP155, NOPCHAP1,
ZNF622, NUP62, PTAR1, NSMCE1, CIP2A, INTS7, PRPF39, SASS6, TEDC2, ZCCHC9, PSMD1, TAF1B, G6PD, CTAGE9, PPP1R15B, DROSHA, ALG13, PGAM1, CDC6, ORC1, CEBPZ, TFIP11, DENR, PALB2, POMP,
TIMM29, DNAJC19, DHX8, PPA1, NUP98, BOP1, PNN, PARP1, VPS13D, ZNF574, COX7C, SPDYE5, FKBPL, COX20, RAE1, EXOSC10, SLC25A19, SMNDC1, COA7, RPN2, DDX39B, HCCS, URI1, CSTF3, PISD,
NOC3L, EXOC1, FABP5, CTCF, DSN1, RTF1, POLE4, MZT1, AFG3L2, NRDE2, SNIP1, ENY2, POLR1G, MRPL17, MRPL38, GTF2H2C, KIF14, ATP6V1F, NCAPH, LIN52, ARCN1, DONSON, GLRX5, HMGA1, CHTF18,
GTF2E2, MTHFD2, PWP1, ATRIP, MRPL36, NBPF26, CREBBP, HJURP, MAD2L1, GRSF1, DHX16, TTF2, GADD45GIP1, IMMT, COQ3, RPS19BP1, PPRC1, GTF2H1, LIG1, RFWD3, TIMM22, NUP88, USP36, GOLGA8K, ATP5F1C,
XPO5, TFB2M, OSTC, POLR3F, TRPM7, TNPO3, RPL36AL, EIF3C, NBPF12, IPO9, DDX42, SNRPA, CENPC, PDCL3, ABT1, SETSIP, GLE1, TAF7, XPO1, LIAS, NOA1, MTERF3, FNTB, CCDC32, PPP1R10,
LIMS4, MRPS33, FAAP24, MRPL40, CCNH, HAUS1, HK2, TRRAP, PPCS, DPH6, RAD50, CTC1, HAUS4, PPCDC, PELP1, SPATA31A5, DIS3L, RRP7A, MED11, CENPK, PSMG1, ZMAT5, SMG7, CDK12, MRPS24,
GGTLC2, ZNF830, UBE2Q2P16, ATP5PF, PFN1, PAM16, ANKRD49, GEMIN5, SDHC, ISY1, TTC14, SEH1L, UTP14A, GOLGA8O, UQCRFS1, COX6C, TMEM258, MRPL24, TSEN34, MIS18A, RIF1, FAAP100, GOLGA8J, UQCRQ, SRP68,
IGBP1, ABHD11, SLC39A7, FDFT1, YBEY, RPEL1, MTFMT, MRPS26, CTDNEP1, H2BC3, MYBL2, USP17L4, WDR36, SYVN1, GOLGA6A, COA5, TUBB8, CENPW, GPHRA, NOM1, LCE1B, PSMA2, INCENP, NDRG3, GTPBP10,
GEMIN2, SEC61G, NUP54, CASP8AP2, INTS10, PPP1R2, WEE1, ACTR5, YME1L1, H2BC11, NAA30, POLR2F, ZNHIT1, POTEI, AURKAIP1, PSMA1, PARVB, GAK, MRPL27, PDE4DIP, BCLAF1, CCND3, COA3, BCL2L1, TMX2,
PDSS2, RNF40, NUP153, PPIA, SEC63, COX17, ESCO2, CDKN2AIP, NOL12, NOTCH2NLA, HUWE1, CLSPN, DPY30, STT3A, NBPF14, RPS10, SRRM1, BDP1, MRPL33, CUL3, FAM86B1, EP400, DHX35, IDH3A, TIPRL,
PTBP1, DDX1, FAM32A, UTP11, XRN1, SMN2, RPUSD3, MALSU1, ATP1A1, ABRAXAS1, UGP2, COX10, PDSS1, MSL1, TPX2, UNC45A, H2BC18, MRPL42, RMI1, ATP5MG, RPL26, TERF1, MED17, CEP192, YTHDC1,
PABPN1, ATP5MF, FOXD4L1, RPL22, TMEM242, RNPC3, MED27, CRLS1, HNRNPF, NBPF11, HGS, TMEM208, SEC62, MT1E, SERBP1, OGT, SUB1, NUDT4, NUP43, FNBP4, RPAP3, CENPH, PPIAL4A, TRIT1, SNRNP48,
DDX28, SLC25A28, BRD1, NBN, C1D, GTF2F2, RIOK1, SRGAP2B, PSMD8, BLM, WAPL, KANSL2, IPO11, WTAP, SCFD1, CDK11A, UQCRB, MLST8, PRKDC, NCKAP1, SFPQ, PPP2R3C, DNTTIP2, ZSWIM7, SMARCA5,
CENPX, CNOT1, HEATR3, AKIRIN2, CAP1, SFSWAP, MED10, NUCLEOLIN, NOSIP, NPAT, SKA1, PMM2, PRCC, POTEH, BUD13, HNRNPA1, ATAD5, ACTR6, SEC61B, MOB4, BSG, VDAC1, MED30, ZC3H8, MRPL54,
TP53RK, RAC1, ESS2, SUMO1, CIRSR, CCDC12, EMC4, H2AC14, PDCD6IP, RBBP8, PPIE, ARID3B, SPATA31A3, RNF8, DIDO1, UBC, TSG101, DDX3X, CEP97, ATG9A, PAXBP1, SDE2, TRNAU1AP, EXOSC1, NAMPT,
OXA1L, TIMM50, SNRPC, PIF1, USPL1, ZC3H3, H2BC9, DDX51, OR4N4, ERCC4, TMA7, SF3B1, PPP1R35, FIP1L1, OR4M2, TSEN54, HNRNPA2B1, ITPK1, MAGOHB, PGP, MED14, EXOC7, SYS1, ZNG1A, GNL3L,
EWSR1, DHX30, SUZ12, ILK, OR11H1, TAF1D, ZRSR2, HSP90AB1, EXOC4, MRPS28, NPIPA5, ALG10, MT2A, MCM10, USP1, YWHAZ, PPIAL4G, OR4F17, AK4, DDX19A, MTG1, RBM48, CEP55, THOC1, ST13,
MTBP, TLK2, MPI, RMP24, USP8, CDCA5, TCOF1, CSPG4, POTEJ, EIF4G1, MIMS1, TIMM9, REV3L, CLPX, LIPT1, ATP6V1H, ATXN2L, TRIM49D1, TMEM41B, EIF5AL1, DDX5, TAF6L, UBAP1, TAF10, RHOA,
PRPF3, H2AC13, NGRN, BNIP1, POTEG, PFDN5, FANCF, TYRO3, BPTF, ACTB, GRB2, PNRC2, RAB18, SINHCAF, SKA3, SLC25A1, LCE1A, JMJD6, CTAGE15, SLC25A3, STIL, LIPT2, GRAPL, CEP43, PSTPIP1,
LSM12, COX5A, COQ6, PIGS, VEZT, PRKRIP1, KLF16, SUGP1, KRTAP4-7, RANBP1, GOSR2, H2BC15, TMED2, KAT7, RPL41, PTK2, BRD8, COG2, SDHAF1, EXOSC9, NUP50, PIK3C3, RTRAF, NUMA1, HSP90B1
